MET knockdown 96h MCF7
Homo sapiens, Enrichr library L1000 Kinase and GPCR Perturbations

Set type: genes differentially expressed after knockdown, knockout, mutation or overexpression of the named gene
Resource: https://clue.io/

Up-regulated or higher (300):
AAK1, ACKR5, ACTG1, ADAM18, ADAMTS20, AFF2, ALDOC, AMH, AP3S2, AP4E1, APCS, ARAP1, ARFGAP1, ARHGAP24, ARHGAP28, ASB4, ASXL1, ATP6V1C1, ATXN7L1, AVPI1, BABAM2, BCL2L14, BCO1, BPNT1, BRD7P3,
BTG4, BTN2A2, C10orf88, C14orf93, CAPN11, CASR, CCDC57, CCN4, CCNK, CDH12, CDH20, CDK20, CEACAM8, CEP162, CFAP74, CHRNB3, CHRNB4, CHRNE, CLCN1, CLDN11, CLOCK, CLPX, CMKLR1, CNTN5, CNTNAP1,
COL19A1, COPE, COPS7B, COPS8, COX10, COX6C, COX7A1, CRELD1, CSF3, CSN2, CTAGE1, CTAGE11P, CYLC1, DCUN1D2, DDX21, DDX52, DFFB, DKFZP434C153, DLG2, DMWD, DNAJC28, DRD5, EDA, EDRF1, EEA1,
EEF1A1, EMC2, ENTPD7, EP400, EPB41L5, EPHA5, EPS15L1, ERC1, EXO5, F8, FAT4, FDFT1, FFAR3, FICD, FLJ20712, FMOD, FSTL4, FZD6, GABRG2, GABRQ, GAD2, GAPDH, GBF1, GH1, GJA4,
GML, GNAT2, GNL3, GOSR2, GPR45, GPR50, GPR52, GPR63, GRIN2C, GRIP2, GRM7, GSTA3, GTF3C2, GTPBP10, H2BC7, HCN4, HDAC5, HIF3A, HLA-DRB4, HOXA10, HOXC4, HRH4, IL18R1, IL1RAPL1, IL1RAPL2,
INTS3, KCNA2, KCNA4, KHDRBS2, KIR2DL1, KLHL1, KLHL35, KRT75, KRT8, LCOR, LOC100093698, LOC100130331, LOC100131298, LOC100131510, LOC400084, LOC730101, LONRF3, LPA, MAS1, MBD1, MBTPS1, MC2R, MC5R, MCF2, MEAK7,
MED25, MMP10, MMS19, MPC1, MRPL35, MTHFSD, MTMR8, MTO1, MYCT1, MYEF2, MYLK, NACA2, NAV3, NMBR, NOTCH1, NPHP4, NR1H4, NR5A2, NRP2, NUDT7, OR11A1, OR2H2, OR2J3, OR7C1, P2RY1,
PAPOLB, PAX4, PCDHA2, PDZD7, PEX1, PEX5L, PIGQ, PITPNM3, PKD2L2, PLA2R1, PLSCR2, PMCH, POLR2A, POU6F2, PPARD, PPIEL, PPP2R3A, PPY2P, PRAMEF10, PRKD3, PRKG1, PRO2012, PROZ, PRPF6, PSG9,
PYGO1, RAD52, RAP1GAP, RBMXL2, RCVRN, RESF1, RGS6, RHOT2, RIGI, RNF17, RORB, RPIA, RPL23AP7, RPL30, RPL7A, RPLP0, RPLP1, RPS13, RPS18, RPS19, RPS27, RPS6KA6, RRH, RRN3P1, RYR2,
S100G, SCN10A, SCUBE3, SEC14L3, SERPINC1, SETMAR, SETX, SGCD, SIRT3, SIRT4, SLC20A2, SLC25A32, SLC25A5, SLC28A1, SLC48A1, SLC5A4, SLC5A7, SLC9A3, SMAD5-AS1, SMG6, SMG7-AS1, SMIM2, SMNDC1, SP4, SPTBN5,
SRD5A3, SREBF2, STAM2, STIM1, STK38L, STXBP5L, STXBP6, SUPT7L, SYT12, TAAR3P, TAP2, TAS2R8, TBR1, TEX13A, TEX41, TFE3, TIMM22, TMEM53, TMEM74B, TNIP3, TPT1, TREH, TRPM3, TUBA8, TUBBP5,
UBC, UBQLN3, VGLL3, VPS28, WDR59, WRNIP1, WT1-AS, XPO7, YJU2B, ZCCHC14, ZFHX2, ZFP36, ZNF132, ZNF304, ZNF384, ZNF460, ZNF471, ZNF484, ZNF500, ZNF518A, ZNF549, ZNF695, ZNF749, ZNF780B, ZSWIM1

Down-regulated or lower (300):
AARS1, AATF, ABO, ACOXL, ADM2, ADRA1A, AGAP2, ALAS2, ALDH1L1, ALKBH4, AMELY, ANGEL2, ANK1, APBB1, APC2, APH1A, APOLD1, ASB7, ATAD3A, ATP2B3, ATP6V1D, AUNIP, AZGP1P1, B4GALT1, BLOC1S1,
BRF1, BRME1, BTBD3, BUB1, C13ORF41, C2CD5, C3orf36, CACNA1E, CACNA1I, CACNG5, CADM4, CCL24, CCNE2, CCR4, CDC14A, CDK3, CDK4, CDKN2D, CEACAM21, CEP135, CEP250, CER1, CHMP4A, CHRNA4, CNGB1,
CPLANE2, CRX, CRYBG2, CSF1, CSTPP1, CYLC2, CYP2R1, CYP2U1, DHRS7, DIO3, DLX4, DOCK5, DRICH1, DSTNP2, DTNA, DUX4L8, DYNLRB1, E2F1, ECH1, EEF1B2, EEF2, EPHA4, EPM2A, ERN2, ESF1,
EXOC6B, EXOG, EXOSC9, FAAP24, FAM153A, FAM215A, FAM224A, FANCC, FBXL18, FBXO41, FETUB, FOXE3, FTL, GARNL3, GAS2L1, GDF11, GDF15, GFM1, GFUS, GHRH, GIPR, GJA3, GLP1R, GLRA1, GNAT3,
GNL3LP1, GNS, GP6, GPR37L1, GRM1, GUCA1B, HABP4, HAPLN2, HCG9, HCRT, HES2, HMGB1, HNRNPA2B1, HOXA3, HOXB8, HOXD13, HRH3, IARS2, IKZF2, IL36R, IL9R, ILK, INPP1, IQSEC3, IRF5,
IRS4, KCNA10, KCND1, KCNJ5, KCNK7, KCNQ4, KDM4A, KEAP1, KIAA0509, KIAA1654, KIF24, KISS1, KLF12, KLHL23, KNL1, KRT33B, LHCGR, LINC02249, LLPH, LMAN1L, LMTK2, LOC100130354, LOC100131532, LOC100287483, LOC100294145,
LOC100507284, LOC399904, LRRC23, LRRN2, LRRTM2, MAFK, MAG, MAML3, MAP2K7, MAP3K9, MAPK1IP1L, MAPK4, MARK2, MAU2, METTL3, MLLT10, MMP25, MON2, MPL, MTA1, MTNR1B, MTRR, MYO1B, N4BP3, NAG18,
NCLN, NDUFAF5, NECTIN1, NFE2L2, NFRKB, NOP14-AS1, NOP16, NR2F6, NT5C, NUP85, OR10H2, OR3A3, OTUB2, PBOV1, PCDH8, PCDHB11, PCDHGA10, PCIF1, PDE6A, PDPR, PECR, PHF20L1, PIDD1, PIGH, PIMREG,
PLEKHH3, PLP2, PPP2R5E, PRDM11, PRDM13, PRDM5, PRKCG, PRRG2, PRSS21, PRSS22, PRY, PSD4, PSMD1, PSME4, PTCD1, PUS7, RARG, RASA2, RBMY2FP, RBP3, RECQL4, RFC4, RFPL2, RFX3, RGSL1,
RNASEH2B, RPAIN, RPE, RPL13A, RPL23AP53, RPL5, RPS3A, RPS7, RRP1B, RTEL1, S100A13, SBNO1, SCNN1D, SCRG1, SERGEF, SETD4, SH2D3C, SHC3, SIGLEC8, SLC11A1, SLC25A21, SLC25A6, SLC2A4, SLC34A1, SLC9A5,
SOX1, SPAG7, SPATA6, SPG21, SPICE1, SPTLC3, SRCAP, ST8SIA2, STAU2, SUZ12, SZRD1, TACSTD2, TADA2A, TAF1, TAS2R16, TBL1Y, TBX2, TBX6, TCP10L, TEDAR, TGS1, THAP3, TIMELESS, TNFRSF4, TNFSF8,
TOP3A, TOR1A, TRADD, TRBV10-2, TRIM23, TRMT44, TRPC2, TUBB7P, UBE2C, UBE2V2, UMPS, UQCC1, USH2A, USP49, USP6, VANGL1, WASHC5, WDR25, WDR4, WTAP, ZNF117, ZNF239, ZNF613, ZNF79, ZSCAN32
